# ZMPSTE24

Organism: Homo sapiens
Source: CM4AI KOLF21J CRISPRi Gene Perturbation Atlas, Harmonizome

Up-regulated genes (285):
PIWIL4, PAX5, ASTL, HAUS2, ZNF839, PTGDR, XKR6, VWA8, CHST6, NR1H4, PCDHGA9, CSNK1G3, NAT16, PRR18, FNDC11, EMC4, SP100, SCRT2, HSPB6, ADRA2A, TEX38, MROH7, NXPE2, PRG4, C8G,
TAFA3, PLA2G12B, HDAC9, GRIA3, IRF4, OLIG3, PLN, PTGER3, AGTR1, C11orf16, TRPC4, PICALM, RIMBP2, GBGT1, AJM1, PLA2G12A, SPATS1, NUDT17, RXFP1, SMAP1, FOXK1, PKD1, GJE1, KCNC2, NES,
ARMCX5-GPRASP2, PROP1, MOGAT3, IFIT2, RAMP1, VPREB3, FAM161B, SOAT2, LRRC73, GJB3, PLK5, NAA11, ASCL3, AMER2, CFAP52, SIGLEC9, ZNF146, SLC16A8, PODN, SLC15A5, CATSPER3, CCNQ, ACE2, SCT, CBY2,
KRT222, NSUN4, EXOC3L1, NDRG1, NUTM2D, CACNG2, ACOT1, SPOCK2, GSTA1, CYS1, HSPB7, MYBBP1A, MUCL3, KCNJ8, SPATA32, C9orf152, VTCN1, RFFL, KCNT1, CES4A, ENPP6, TRIM7, TMIGD2, PROX2, CMKLR1,
ALOX15B, P2RX2, SLC46A2, RGN, CXCL13, MATCAP2, GRM6, PTPRQ, KLF4, DNAJB13, NXPH4, SIGLEC7, CST11, NOTCH2NLB, CANX, HNF1A, NOTO, BTN1A1, ZPBP, RAB42, HAND1, GLUD2, TLR8, PLA2G2A, HLA-DOA,
PNLDC1, SLC25A14, GPRC5A, LRRFIP1, HCK, FOXD1, CRYBB3, C2CD4C, CTAGE9, XCL1, CCN5, MAMDC4, SERPINB4, STRA8, EPO, TCF7L1, SYCP1, CHDH, EMCN, RFX5, WBP2NL, GPAT2, CLDN16, CSMD3, RTBDN,
SERTM2, STOML3, BMF, ZNF264, HAPLN2, CD8B, QSER1, NGB, MAP3K8, PRR35, HFE, SIGLEC5, FAM163A, TP63, LDHC, CHGA, HHIPL2, POTEI, SLC7A4, ZNF503, FCN3, TTC24, SMIM31, AMIGO2, NCOA6,
IER5L, C10orf67, LMOD2, SLC12A1, GABRQ, ELOA2, GLT6D1, NRN1, SYNE3, IDO2, IZUMO3, KLHDC4, PROK1, MS4A12, FUT6, CMPK2, CACNG1, ADAM18, RAB30, RGL4, POU2AF1, CADPS, CIROZ, ADAMTS12, AGR2,
DDC, CDK5RAP1, XKR3, PTPN22, TEX36, CPN2, ZPLD1, LCN12, ARG1, LRRC36, TAS2R13, C17orf114, ABCA13, OR2A42, CMTM2, PXT1, ARMH4, DAND5, TRIM71, SLC37A2, CCNP, LCNL1, HMGB4, SLC22A13, FCER1G,
SLC22A16, SLC7A9, HMBS, LY6L, ARMS2, LRRC43, ETNK1, EPOR, CUL4A, ZFP42, PHOSPHO1, OTOA, CLK4, PTGER1, NLRP6, WFDC1, SEPTIN12, FGF4, POLDIP3, PSORS1C1, SLCO1C1, SLC25A33, OR4D1, SAMM50, TMPRSS13,
CHIC1, ADAT3, ATP8A2, BANK1, DPEP2NB, ZDHHC21, SLC6A2, C2CD4B, PTGFR, REV1, C5AR1, MBOAT4, FAM43B, FSD2, POF1B, FLCN, LTBP2, LOC107986837, SLC22A11, DBH, GAD2, CREB3, FAM181B, SERPINE1, KBTBD13,
PDF, C2CD4D, CD22, PDZD7, PXDC1, GPT, ENTPD3, SCPPPQ1, GNA15, MMEL1
